Organism: Homo sapiens
Source: Harmonizome dataset LINCS L1000 CMAP Signatures of Differentially Expressed Genes for Small Molecules
Set type: small molecule perturbation
Association: gene-small molecule associations by differential expression of gene following small molecule perturbation
Measurement: gene expression by L1000 assay

Increased expression (38):
- HCAR3 (hydroxycarboxylic acid receptor 3)
- PCP4 (Purkinje cell protein 4)
- PENK (proenkephalin)
- LCN2 (lipocalin 2)
- DAPK1 (death associated protein kinase 1)
- CHMP4A (charged multivesicular body protein 4A)
- KRT6A (keratin 6A)
- TPD52L1 (TPD52 like 1)
- SPRR1B (small proline rich protein 1B)
- RXRA (retinoid X receptor alpha)
- C2CD2 (C2 calcium dependent domain containing 2)
- TPSAB1 (tryptase alpha/beta 1)
- ACKR3 (atypical chemokine receptor 3)
- ITM2C (integral membrane protein 2C)
- GPER1 (G protein-coupled estrogen receptor 1)
- EFS (embryonal Fyn-associated substrate)
- LITAF (lipopolysaccharide induced TNF factor)
- FBLN1 (fibulin 1)
- PIK3C2B (phosphatidylinositol-4-phosphate 3-kinase catalytic subunit type 2 beta)
- CPA3 (carboxypeptidase A3)
- GATM (glycine amidinotransferase)
- NR3C1 (nuclear receptor subfamily 3 group C member 1)
- IMPA2 (inositol monophosphatase 2)
- H2BC8 (H2B clustered histone 8)
- COCH (cochlin)
- MUC4 (mucin 4, cell surface associated)
- RBP1 (retinol binding protein 1)
- PECR (peroxisomal trans-2-enoyl-CoA reductase)
- CTSH (cathepsin H)
- NFKBIA (NFKB inhibitor alpha)
- EPHX1 (epoxide hydrolase 1)
- PDZK1IP1 (PDZK1 interacting protein 1)
- 1060P11.3
- S100A7 (S100 calcium binding protein A7)
- TPSB2 (tryptase beta 2)
- HOXC10 (homeobox C10)
- CSGALNACT1 (chondroitin sulfate N-acetylgalactosaminyltransferase 1)
- APOC1 (apolipoprotein C1)

Decreased expression (45):
AREG CCN2 CCND1 CFH CXCL11 E2F2 EIF5A ELK3 EPHA3 EREG ETV1 F2RL1 FABP5 FN1 GBP1 GNG11 HMGA1 HMGA2 IER3 IFI16 IGF2BP3 IGFBP2 KCTD12 KRT23 LGALS3BP
MAFF MGLL MT1X MYOF NRN1 NT5E P2RX5 PFKFB3 PHLDA1 PHLDA2 PIP PTN SCNN1A SERPINE1 SPRY2 SRPX TF TRIB2 VCAN VCL

Gene set: BRD-K12343256_trametinib_MDAMB231_3_h_0.04_um
